Set: GPX4
Species: Homo sapiens
Database: Harmonizome dataset LINCS L1000 CMAP CRISPR Knockout Consensus Signatures
Description: glutathione peroxidase 4. This gene encodes a member of the glutathione peroxidase protein family. Glutathione peroxidase catalyzes the reduction of hydrogen peroxide, organic hydroperoxide, and lipid peroxides by reduced glutathione and functions in the protection of cells against oxidative damage. Human plasma glutathione peroxidase has been shown to be a selenium-containing enzyme and the UGA codon is translated into a selenocysteine. The encoded protein has been identified as a moonlighting protein based on its ability to serve dual functions as a peroxidase as well as a structural protein in mature spermatozoa. Through alternative splicing and transcription initiation, rat produces proteins that localize to the nucleus, mitochondrion, and cytoplasm. In humans, alternative transcription initiation and the cleavage sites of the mitochondrial and nuclear transit peptides need to be experimentally verified. Alternative splicing results in multiple transcript variants. [provided by RefSeq, Jan 2014] (NCBI Entrez Gene Database, 2879)
Link: https://ncbi.nlm.nih.gov/gene/2879
Set type: gene perturbation
Association: gene-gene associations by differential expression of gene A following perturbation of gene B
Measurement: gene expression by L1000 assay

Increased expression (248):
IGFBP5, EPHX1, KRT19, ZBTB16, BEX1, MT1X, MT1M, RPS4Y1, MT1F, PRKAR2B, PCP4, VWF, MT1E, PLAAT3, SDC4, IFI6, LSM5, PLIN2, MET, ADIRF, TFPI2, GNG11, ARHGAP29, MAOA, SORBS2,
PROM1, MGP, C1orf115, H1-0, MAOB, MAGEA3, CHMP4A, TMEM176B, AQP1, MT1H, EIF5A, KANK1, KCNJ16, NR2F1, MT1HL1, VTCN1, NAV2, NRCAM, TNC, EFNB2, GLUL, NPTX2, CLU, KRT8, SAMSN1,
GPX3, MGLL, AZGP1, SLC16A6, MDK, CD40, A2M, PLAAT4, HS2ST1, MFHAS1, JMJD6, IGFBP2, MT1G, PFKFB3, G0S2, NCAM1, CX3CL1, KRT18, PDE8B, APOD, MT3, TBL1X, GRIA2, WSB1, DHCR24,
IL17RB, RNASE6, CLDN5, RGS5, CASP2, CCNG2, CFB, ABAT, CBX6, HSPA1A, AREG, RAI2, GUCY1A1, PLVAP, ACKR1, AK4, LIMCH1, PDE9A, LTBP2, NID1, ARID1A, SYT17, BRD4, PDLIM4, CTNNAL1,
ECE1, STIMATE, RAPGEF5, C3, CTSZ, SOX13, PXDC1, PCOLCE2, ACSM3, ADGRF5, SOX9, ASPH, NBPF10, MYH11, RBPMS, C1QTNF1, NMU, PLPP3, HTATIP2, SEC61G, SLC24A3, SOX2, NTRK2, SERPINB2, ZNF768,
FKBP5, TMEM158, TPSAB1, ZEB2, SAP30, SMURF2, CCL19, GRK5, SLC39A8, UCP2, C2CD2, RPS6KA2, COTL1, ERBB2, KCNAB1, ABCB1, F3, UPP1, ALB, DDR2, HHEX, SAFB2, CD38, RNASE1, PMP22,
APOB, HBZ, EML3, POLD2, FADS3, SNX10, COL15A1, TFPI, CNR1, COBLL1, MTF2, ADCY9, BIK, SLC4A2, KRT15, RAP2A, CRISP3, STC1, AVL9, LAMP1, HEY1, TBXA2R, APLP2, CHI3L2, TGFA,
WASF1, TBC1D16, TIMP1, CDH5, CD200, TMOD1, CDR2L, CPM, PGAP3, NIBAN1, PRRC2A, CHN2, ADAM9, TMSB15A, EPS8, BGN, ENG, AGT, RABEP2, DLK1, CFD, HMOX1, MUC1, FAM107A, APOLD1,
PDE2A, SOBP, TSPO, CADM1, TGFB1, COL6A2, DDAH1, ADCY1, GSTT1, LMO2, TPBG, CITED2, CBS, RND3, LY6E, BANP, PLA1A, NUP93, MFGE8, PTGS2, EREG, IGFBP6, STC2, SYBU, FOLR1,
FOSB, MBTPS1, CYB5R3, SEC62, HMG20B, JAG1, SLC2A6, PCGF2, EHD2, SPEN, BTF3P11, PCDH17, RBM47, PLOD2, ITGA3, CD320, ICAM1, CAVIN1, SLC35A2, CTSB, CXCL3, BCL2L1, MAF

Decreased expression (249):
XIC CEMIP S100A7 CCN2 ACTA2 S100A8 DAPK1 CEL S100A9 FGFR1 C1QTNF3 TSPAN8 STK10 BEX3 F2RL1 AQP3 CD48 SERPINB3 AHNAK2 BCAT1 UBE2E3 CLNS1A SPP1 CALML5 FXYD3
PAK1 COL5A2 LTA4H EPYC RGS4 RCN2 ME2 DNM1L SPRR1B CCNB2 BTG3 BMPR1A FERMT1 TMEM45A SRP72 RANBP9 GAS1 FAR2 COL4A5 GZMA PSMD10 DIPK1A VASH2 SLC25A6 DNMT3B
ZNF586 OPTN THBS2 KLF10 CASP10 XPO7 MOXD1 MUC5B MAPKAPK2 DNTT MFAP2 PRKCQ DSG1 RAB4A SERPINB4 LAPTM4B ELOVL4 NCF2 CYP24A1 FBN1 CD59 CNPY3 USP7 IFITM1 PJA2
CLCA2 SORL1 SKIC8 BCHE TUFT1 IL2RG POLR2I ITGA6 MARCKS COL10A1 TPM2 ASNSD1 DSG2 GAS2 MPHOSPH8 NFKBIE CTSK HOPX NRBF2 CD1E SEMA3C GALNT14 TFDP1 POPDC3 NELL2
KLF2 RHOA CHEK1 CHRNA1 ATM KLK5 PXDN USP9X PTPRZ1 BPHL SMPX WT1 ENSA FBN2 IDE SLC2A5 BCL11B CLTB SEPHS1 GDI2 PCMTD2 SCGB2A1 POLR3G TRAM1 TRAK1
OXA1L STEAP1 BPIFA1 ISLR STK38L LY6D LCE2B UBR2 PCLAF GCH1 ODAM ADA SDC1 NPM1 UQCRFS1 AKR1B10 CCNG1 CD164 GLCE ZNF750 NPIPB3 UQCRC2 CALD1 MAP2K6 COX6B1
CAPN3 LPIN1 TARBP1 SUB1 REEP5 ATP5F1C S100P CPS1 KRT81 ALDH5A1 DSC1 KIF23 YBX3 AP1S2 MUC4 SLC38A6 KCTD12 SESN1 IDI1 EMX2 ALDH3B2 ERBB3 ARL5A HSD17B12 FKBP11
CHP1 ADH5 BTNL8 PRSS23 FCN1 LRRC17 MNAT1 GLT8D2 CDC123 GSTA4 IVL NTS DUSP2 PALLD ANXA6 REXO2 ADGRG2 SKP1 CASP7 FBXW7 LDB2 PTGES KRT16 ENC1 BACH1
LGALSL GNLY MYO1C BASP1 SMC1A EIF3K MCL1 SRSF5 ABHD4 GHITM KRT6A PAWR UBE2B SCGB1A1 CHRNA3 TCTA CIAO3 SNHG14 FKBP14 TNFAIP3 PRRX1 MTDH PBX3 TAF10 GSTP1
TMED10 MATN3 ZMYND11 MORC4 CHPT1 MMP11 ADD3 ARL1 PLXNC1 ANO10 ADAM28 SRSF6 MBOAT7 RPS14P3 CYP1A1 USP16 ACTG2 COL11A1 TM4SF20 YME1L1 VGLL3 SNRK OLR1 GYPC
